# CPC017 MCF7 24H-pdgf receptor tyrosine kinase inhibitor i-10.0

Organism: Homo sapiens
Source: Enrichr library LINCS L1000 Chem Pert
Set type: genes differentially expressed after treatment with a drug or compound
Resource: https://clue.io/

Up-regulated or higher (26):
AASS, ADAM10, ADH5, AP2S1, APOE, ASRGL1, C2CD5, CEP290, CPA4, CYP2J2, DPF2, ERAP1, FYN, GAR1, GCLC, GNL3L, GRID2, GRN, GYS1, HDC, SEC23A, SLC27A3, SNCA, STK10, ZNF33B,
ZPBP

Down-regulated or lower (16):
- SATB1 (SATB homeobox 1)
- STAT5B (signal transducer and activator of transcription 5B)
- DKK3 (dickkopf Wnt signaling pathway inhibitor 3)
- CACYBP (calcyclin binding protein)
- LAGE3 (L antigen family member 3)
- NOP14-AS1 (NOP14 antisense RNA 1)
- TFDP1 (transcription factor Dp-1)
- ENPP1 (ectonucleotide pyrophosphatase/phosphodiesterase 1)
- GFI1B (growth factor independent 1B transcriptional repressor)
- DAXX (death domain associated protein)
- PLEKHH3 (pleckstrin homology, MyTH4 and FERM domain containing H3)
- BCL6 (BCL6 transcription repressor)
- GUCY1A2 (guanylate cyclase 1 soluble subunit alpha 2)
- DECR2 (2,4-dienoyl-CoA reductase 2)
- MYL9 (myosin light chain 9)
- APMAP (adipocyte plasma membrane associated protein)
